Set: BRD-A11263757_Azacytidine-5_MCF7_24.0_h_10.0_um
Species: Homo sapiens
Database: Harmonizome dataset LINCS L1000 CMAP Signatures of Differentially Expressed Genes for Small Molecules
Set type: small molecule perturbation
Association: gene-small molecule associations by differential expression of gene following small molecule perturbation
Measurement: gene expression by L1000 assay

Increased expression (85):
- 1060P11.3
- AFG2B (AAA ATPase AFG2B)
- AHR (aryl hydrocarbon receptor)
- AKR1B10 (aldo-keto reductase family 1 member B10)
- AKR1C1 (aldo-keto reductase family 1 member C1)
- AKR1C2 (aldo-keto reductase family 1 member C2)
- ALOX5 (arachidonate 5-lipoxygenase)
- ANXA1 (annexin A1)
- ARHGEF2 (Rho/Rac guanine nucleotide exchange factor 2)
- ASNS (asparagine synthetase (glutamine-hydrolyzing))
- ATF3 (activating transcription factor 3)
- ATP2B1 (ATPase plasma membrane Ca2+ transporting 1)
- BRD4 (bromodomain containing 4)
- BTBD3 (BTB domain containing 3)
- CCL20 (C-C motif chemokine ligand 20)
- CEMIP (cell migration inducing hyaluronidase 1)
- CHI3L1 (chitinase 3 like 1)
- CLC (Charcot-Leyden crystal galectin)
- CLIC5 (CLIC family member 5)
- CLPX (caseinolytic mitochondrial matrix peptidase chaperone subunit X)
- COL5A2 (collagen type V alpha 2 chain)
- COLEC12 (collectin subfamily member 12)
- CPA3 (carboxypeptidase A3)
- CXCL8 (C-X-C motif chemokine ligand 8)
- CYP1A1 (cytochrome P450 family 1 subfamily A member 1)
- CYP4B1 (cytochrome P450 family 4 subfamily B member 1)
- DDIT3 (DNA damage inducible transcript 3)
- DDX21 (DExD-box helicase 21)
- DKK1 (dickkopf Wnt signaling pathway inhibitor 1)
- DPH2 (diphthamide biosynthesis 2)
- DPP8 (dipeptidyl peptidase 8)
- DUSP4 (dual specificity phosphatase 4)
- ELF4 (E74 like ETS transcription factor 4)
- EPAS1 (endothelial PAS domain protein 1)
- EPHX1 (epoxide hydrolase 1)
- FGF2 (fibroblast growth factor 2)
- FTH1 (ferritin heavy chain 1)
- GAGE3
- GARS1 (glycyl-tRNA synthetase 1)
- GBP1 (guanylate binding protein 1)
- GCLC (glutamate-cysteine ligase catalytic subunit)
- GPNMB (glycoprotein nmb)
- GPX2 (glutathione peroxidase 2)
- GTPBP4 (GTP binding protein 4)
- HMOX1 (heme oxygenase 1)
- ID4 (inhibitor of DNA binding 4)
- IFRD1 (interferon related developmental regulator 1)
- INTS6 (integrator complex subunit 6)
- JAG1 (jagged canonical Notch ligand 1)
- KLF5 (KLF transcription factor 5)
- KLK6 (kallikrein related peptidase 6)
- KLK8 (kallikrein related peptidase 8)
- KRT7 (keratin 7)
- LAMP3 (lysosome associated membrane protein 3)
- LCN2 (lipocalin 2)
- LIMCH1 (LIM and calponin homology domains 1)
- LMO4 (LIM domain only 4)
- MAPKAPK5 (MAPK activated protein kinase 5)
- MMP12 (matrix metallopeptidase 12)
- NR4A3 (nuclear receptor subfamily 4 group A member 3)
- OSBPL3 (oxysterol binding protein like 3)
- PLPP3 (phospholipid phosphatase 3)
- POPDC3 (popeye domain cAMP effector 3)
- PSAT1 (phosphoserine aminotransferase 1)
- PTX3 (pentraxin 3)
- QPCT (glutaminyl-peptide cyclotransferase)
- RAE1 (ribonucleic acid export 1)
- RGCC (regulator of cell cycle)
- RIOK3 (RIO kinase 3)
- RLF (RLF zinc finger)
- S100A8 (S100 calcium binding protein A8)
- S100A9 (S100 calcium binding protein A9)
- S100P (S100 calcium binding protein P)
- SLC3A2 (solute carrier family 3 member 2)
- SLC7A11 (solute carrier family 7 member 11)
- SMAD3 (SMAD family member 3)
- STK38L (serine/threonine kinase 38 like)
- STX1A (syntaxin 1A)
- TF (transferrin)
- TIMP3 (TIMP metallopeptidase inhibitor 3)
- TRIM16 (tripartite motif containing 16)
- TXNRD1 (thioredoxin reductase 1)
- UTP14A (UTP14A small subunit processome component)
- WARS1 (tryptophanyl-tRNA synthetase 1)
- ZIC1 (Zic family zinc finger 1)

Decreased expression (79):
ABAT AGR2 ALCAM ARL6IP5 ARMCX2 ATP5IF1 BDH1 BEX3 CA12 CANT1 CARHSP1 CCND1 CCNG1 CCNG2 CD46 CD81 CLDN3 CXCL14 DHRS1 DPYSL2 ECI2 ELAPOR1 ELOVL5 ESR1 FBP1
FDFT1 GATA3 GDE1 GPD1L HSPA8 IFITM3 IGF1R KIF20A KRT19 LAGE3 LGALS1 LIG1 MAGED2 MGP MPC2 MUC1 MXRA7 MYL6B NAT1 NEAT1 NHERF1 NIPSNAP1 NME3 NPY1R NUP210
PCBD1 PCCB PCLAF PNMA8A POLG2 PRKAR2B PRSS23 PSENEN RET RPS6KA1 RSRP1 SLC39A6 SNX10 SORL1 SPARC SPDEF SRSF1 STMN1 SYNGR2 TFF1 TFF3 TMEM135 TMEM14A TNFSF10 TSEN34
TSPAN13 TUSC3 TWF2 TYMS
